Set: PTGER4 knockdown 96h HEPG2
Species: Homo sapiens
Database: Enrichr library L1000 Kinase and GPCR Perturbations
Set type: genes differentially expressed after knockdown, knockout, mutation or overexpression of the named gene
Resource: https://clue.io/

Up-regulated or higher (300):
POLM, DHX58, ZNF780B, FRMPD4, MCMBP, DLGAP2, IVD, BRS3, PTGS2, DOK3, GRAP, MYOD1, PLSCR1, LARP4B, MTRF1L, SLC4A10, KDM8, URGCP, FBXL18, AMOT, SBF1, OR2J2, GNAT1, HMGCR, TOPBP1,
OR1E1, HIC1, KCNJ10, NECAB2, NUP50, ZNF345, LOC100294145, TRIP11, CABP2, LAMA1, C8orf44, CHCHD2, PCDHA10, SARDH, TCP10L, LINC02249, HDHD3, TAS2R4, BMP3, PGP, SSTR4, GRIP1, PRAMEF12, GLRA3, CLOCK,
FASTKD4, CACNG1, MOCS3, TMLHE, IL17A, ADRA1A, CAMK2A, IGH, PDCD6, HOXD3, FAM13C, MTERF1, ZNF75D, KLK13, SCN11A, ZNF221, KNL1, SLC7A2, LOC100134713, GPATCH1, F2RL3, THNSL1, QSER1, DNAJC11, PRO2012,
ADAM10, NCLN, LDLR, TMEM115, IKZF1, MEG3, BTRC, MYCT1, TRIM31, ECPAS, CDH9, OR3A1, HMHB1, TBC1D2B, HRC, CUL2, SYN2, PEX5L, OR7C1, MRPS18C, NPHS1, MTOR, ANKS1B, ZBTB7C, LCMT2,
TRAPPC10, MGAT3, SLC25A44, CCNE1, AGBL3, VAC14, NYX, EXTL1, SLC15A1, COL4A3, KLHL18, CHRND, SNTB2, PEPD, TAOK2, MAL, NRIP2, PHF24, ZNF208, ADARB2, DKFZP434C153, ANKRD26, KCNK13, SIRT2, PRX,
ARL15, OR11A1, C5AR2, TYK2, CHRNB3, IQSEC2, MYF5, MTNR1A, MRPS11, CEP41, ZFYVE9, RHO, VPS41, HNRNPA3P1, CALCR, AAK1, ZBTB7A, RBPJL, TMEM80, PCDHA2, MIER2, SLC28A2, FBXO9, ATRNL1, EPHB2,
GFM1, PRKX, TNNI3K, FBXW4P1, PLEKHG3, FFAR3, CHRNA10, C14ORF56, NOS1, GDF2, ZNF41, PAX4, SPAM1, KCNV1, ABCA2, POP1, ZNF81, LOC220077, ROBO4, AGTR2, MYO3A, DLG2, CNKSR2, ROS1, LOC202181,
H2AC4, PTPRB, PHKG2, MAML3, ATP9B, NPHP1, SH2D3C, DOCK6, PCDHGA11, PFKFB2, BRD7P3, SLC49A3, TMEM63A, DCAF4, MYL4, ZCCHC2, CYP2U1, B3GNT3, OR2B2, ZNF362, KCNK1, LRRC8B, TACR1, PTTG2, CEP135,
ANKRD55, MOSPD2, DNM2, NEUROG1, MCM3AP, RORB, FAM186A, KCNB2, NEU2, GJA9, WNT8B, ZNF407, LPCAT3, IGKV1D-8, ZNF12, CYP2D6, ASB6, CDH22, TNNT2, FGF21, OR7A10, AVPR1A, DRD3, B3GALT5, MGAT5,
KALRN, RAPSN, IFNA6, CDK13, ZNF668, IFNA2, C1orf35, FLJ20712, ACOXL, PDE12, PRKAR1B, CRHR1, HPS6, CYP11B2, ARAF, TRIM15, TNIP3, PURG, TAS2R8, CYSLTR1, RBMY2FP, KRT37, TMOD2, PDPR, FZD8,
RAD52, ANP32CP, NME6, VENTXP1, TAS2R16, TAPBP, INTS15, GRM5, AKAP5, FGF23, DENND2D, ALX3, MRPS12, TRPV5, LOC400084, PCSK6, AVP, RAG2, IL21, H3-4, PLLP, SCRN3, GFOD1, ARHGEF11, AMELX,
LARGE1, ZNF549, PVT1, EPHA3, NOP16, OR5I1, BTBD18, SLITRK2, ARHGEF15, THSD4, TAPT1, KCNA2, URB1, PCDH11X, CRYBA2, FAM224A, TBX1, PKD2L1, PREX2, FETUB, ASCL3, NIPBL, FRMD4A, FEZF2, ZNF248

Down-regulated or lower (300):
ABCA4, ABI2, ABL2, ACTB, ADAM18, ADAM5, ADM2, ALOX12P2, AMBN, ANGPT4, AP4S1, APBB1, APC2, AQP6, ARL4D, ARR3, ART1, ASIC4, AURKC, BAZ2A, BCORL1, BMP10, BMP15, BRSK2, C17orf75,
C3orf18, CACNA1F, CAMK4, CAPN10, CASS4, CBLN1, CCDC57, CCDC9, CCHCR1, CCR4, CD33, CDADC1, CDKN2A-AS1, CEBPB, CEND1, CEP250, CETN3, CHAT, CHML, CHRNA6, CHRNE, CLSTN3, CNGB3, COL19A1, COLQ,
CRACDL, CRCP, CRYBB2, CRYGB, CSF2, CSNK1G1, CTDSP2, CTNNA1, CXCR3, CYTH4, DCAF1, DCAF17, DELE1, DGCR11, DGKQ, DLGAP1, DLX4, DNAJA4, DNAJB2, DNM1, DPYSL2, DUSP12, ECE2, EEF1A1, EEF1G,
EFCAB11, EHMT1, EIF4G2, ELK4, ENSA, ERMAP, ETV7, FAM149B1, FAM182B, FAM66D, FBXO41, FGF3, FN1, FOXB1, FOXE3, FSHR, FUBP3, FUT9, GALR1, GALR3, GAPDH, GDAP1L1, GDF15, GIPR, GLP1R,
GML, GP6, GPR137, GPR162, GPR25, GRIK5, GUCA1B, H2BC11, HABP4, HCN2, HCRT, HES2, HHIPL2, HINFP, HNRNPUL2, HRH3, HTR1D, HTR3B, IFNA10, IGHG1, IKZF4, IL1RAPL2, IL23A, IMPG2, INE1,
INPP5D, IRS4, JAK3, JPH2, KCNH1, KCNQ2, KCNQ3, KIR2DL1, KLHL11, KPTN, KRT33A, KRT8, KSR1, LILRP2, LINC00652, LINC01711, LMTK2, LOC100131532, LOC100287483, LRRC23, LRRC75B, LYZL6, MAP4, MAT2A, MATR3,
MDM2, MEAF6, METTL16, MMP20, MRC2, MRPS14, MYCNOS, MYL7, NCR1, NCR2, NEK1, NF1, NOCT, NOVA2, NPFFR1, NR6A1, NRG2, NUP160, OCM2, OPRL1, OPRM1, OR7A17, OR7E19P, OSBPL10, PADI1,
PARP16, PART1, PBRM1, PCNP, PCYT1B, PDE11A, PDS5A, PEX12, PGK2, PHEX, PHF2, PIN1P1, PIWIL2, PLAAT2, PLCD1, POU3F4, PPIA, PPIL6, PPIP5K1, PPP1R17, PPP2CB, PRDM11, PRKRA, PRO2964, PRY,
PSMB5, RAB28, RABGAP1, RASSF8, RBMS2, RECQL5, REEP2, RFX3, RHPN1-AS1, RNF122, RPL13A, RPL21, RPL23A, RPL24, RPL27, RPL32, RPL41, RPL7A, RPL9, RPLP0, RPLP1, RPS10, RPS12, RPS13, RPS15A,
RPS18, RPS19, RPS23, RPS24, RPS27, RPS29, RPS3, RPS3A, RPS4X, RPS6, RPSA, RRP1B, RSU1, RUNX2, RXFP3, SCAMP1, SEMA4F, SGPL1, SHH, SIRT5, SLC14A2, SLC22A17, SLC25A30, SLC66A3, SLC6A16,
SLC6A2, SLC7A5, SLC7A6, SNAPC3, SNRNP200, SNRNP27, SPAG11A, SSTR5, ST8SIA2, STAG1, SYT5, TBX19, TCP11L1, TEX13B, THTPA, TIMP1, TINF2, TLL2, TLX2, TM9SF1, TMEM40, TMEM8B, TNKS, TOP3A, TPT1,
TRMT44, TRMT9B, TRPM3, TSPY1, TUBGCP4, TULP1, UBA3, UBASH3A, UBE2D2, UBE2K, ULK4, WDR55, YTHDC2, YWHAQ, ZBTB25, ZCCHC4, ZNF143, ZNF197, ZNF205-AS1, ZNF329, ZNF460, ZNF8, ZNF821, ZNRF4, ZSCAN12
